Organism: Homo sapiens
Source: Harmonizome dataset LINCS L1000 CMAP Chemical Perturbation Consensus Signatures
Set type: small molecule perturbation
Association: gene-small molecule associations by differential expression of gene following small molecule perturbation
Measurement: gene expression by L1000 assay

Increased expression (42):
PXMP2 SQSTM1 RPS4Y1 RPL17 ALDH5A1 SIGLEC8 PSMD9 ORAI3 MED8 TMEM151B ELOVL6 DAP IFITM3 EIF1AY POLR3E MAPKAPK3 SFSWAP CCPG1 SIX1 MAP4K1 KDM5D NADSYN1 CDK5RAP2 EXTL1 ZFHX3
RRP12 RPL34 IL3RA TRIM62 SAMD14 SUPV3L1 CAPN11 CHRNG EMID1 CEP57 UBA7 ELP1 SH3BP5 BTK RPL27 GRIA2 RPL4

Decreased expression (52):
PLK1, XIC, SLC35B1, PHB1, CNDP2, RASA2, TTN, FZD5, SLN, LDB3, SPACA1, KLHL41, CAMKV, ACTN2, CASQ2, MYH8, MYBPC1, CSRP3, POPDC2, MYCN, POU5F1B, MYOT, ADAM30, ZNF80, CDK18,
ITGA7, PLS1, KDM6A, SMPX, TIMM9, KIF23, HCK, HEATR6, TRDN, MYH3, GIP, MYH2, WNT3, MYBPC2, MYL11, MRPL36, ITGB1BP2, ADARB2, CAV3, PKP2, MYOZ2, OR7E24, CLTC, PTTG2, FBXO11,
DMBT1, FLRT3

Set: BRD-K63853589
